Gene set: Saquinavir_SW 900
Species: Homo sapiens
Database: Harmonizome dataset Tahoe Therapeutics Tahoe 100M Perturbation Atlas
Description: Saquinavir perturbation in SW 900 cell line (Tahoe Therapeutics)
Set type: drug perturbation
Association: gene-drug perturbation associations by differential expression of gene following drug perturbation
Measurement: gene expression by RNA-seq

Increased expression (100):
EXT1, NR3C1, FNDC3B, CRIM1, VCL, ZSWIM6, NPAS2, FNDC3A, HIVEP2, B4GALT5, TOP1, CD55, TBC1D8, ANKRD28, ELL2, ATP2B1, BIRC6, RABGEF1, GLIS3, GRB10, NTN4, ATXN1, KSR1, CSNK1A1, SVIL,
PDLIM5, NFAT5, SIK3, INTS6, HERC4, UBR5, RERE, SMAD3, ABCA1, CLIP2, NFE2L2, RAB10, CDH11, PITPNC1, ERBIN, ARID4B, DSCAM, EFNA5, PALLD, ATF6, HIF1A, SOD2, FHL2, SEPTIN9, WWTR1,
KMT2E, MKLN1, DYRK1A, IL6ST, OSMR, ARIH1, COPA, LHFPL2, LTBP1, SDC2, HS2ST1, DOCK5, NXN, MACF1, FBXW11, MAP4K3, RBMS1, RUNX1, GPC6, MGAT5, SMYD3, AOPEP, LOXL2, TTC3, SIPA1L1,
SHB, RAB31, ABLIM1, ENAH, GPATCH2L, SIRT1, TFPI, NR4A2, HNRNPH1, DUSP5, SHOC2, TPR, PSME4, SMOC1, CAMK1D, ATOSA, FOXP1, TNRC6B, PPP2R5E, AGO2, AGAP1, SEMA3C, ETNK1, PELO, PELI1

Decreased expression (100):
- FN1 (fibronectin 1)
- GAPDH (glyceraldehyde-3-phosphate dehydrogenase)
- NRG1 (neuregulin 1)
- PTMA (prothymosin alpha)
- IFI27 (interferon alpha inducible protein 27)
- P4HB (prolyl 4-hydroxylase subunit beta)
- CYP1B1 (cytochrome P450 family 1 subfamily B member 1)
- HSP90B1 (heat shock protein 90 beta family member 1)
- TMSB10 (thymosin beta 10)
- S100A6 (S100 calcium binding protein A6)
- HLA-B (major histocompatibility complex, class I, B)
- AKAP12 (A-kinase anchoring protein 12)
- ENO1 (enolase 1)
- STC2 (stanniocalcin 2)
- SCD (stearoyl-CoA desaturase)
- MAP1B (microtubule associated protein 1B)
- POTEF (POTE ankyrin domain family member F)
- UBC (ubiquitin C)
- TMEM156 (transmembrane protein 156)
- HMGA2 (high mobility group AT-hook 2)
- TMSB4X (thymosin beta 4 X-linked)
- DCBLD2 (discoidin, CUB and LCCL domain containing 2)
- ITGA1 (integrin subunit alpha 1)
- B2M (beta-2-microglobulin)
- ACTG1 (actin gamma 1)
- VEGFA (vascular endothelial growth factor A)
- HSP90AA1 (heat shock protein 90 alpha family class A member 1)
- PKM (pyruvate kinase M1/2)
- SQSTM1 (sequestosome 1)
- SYT1 (synaptotagmin 1)
- KLHL5 (kelch like family member 5)
- HMGA1 (high mobility group AT-hook 1)
- TMEM165 (transmembrane protein 165)
- LOC112694756 (uncharaterized LOC112694756)
- RPS27A (ribosomal protein S27a)
- ZFP36L1 (ZFP36 like 1 zinc finger CCCH-type)
- RPS19 (ribosomal protein S19)
- NUCKS1 (nuclear casein kinase and cyclin dependent kinase substrate 1)
- PLIN2 (perilipin 2)
- PDIA3 (protein disulfide isomerase family A member 3)
- MRPS6 (mitochondrial ribosomal protein S6)
- TFPI2 (tissue factor pathway inhibitor 2)
- RPS6 (ribosomal protein S6)
- HSP90AB1 (heat shock protein 90 alpha family class B member 1)
- SOX4 (SRY-box transcription factor 4)
- PRRC2C (proline rich coiled-coil 2C)
- HLA-A (major histocompatibility complex, class I, A)
- RPS21 (ribosomal protein S21)
- RPL35A (ribosomal protein L35a)
- SFTPA2 (surfactant protein A2)
- HDGF (heparin binding growth factor)
- RPL31 (ribosomal protein L31)
- DNAH5 (dynein axonemal heavy chain 5)
- HIPK2 (homeodomain interacting protein kinase 2)
- S100A10 (S100 calcium binding protein A10)
- PHLDA1 (pleckstrin homology like domain family A member 1)
- AHNAK (AHNAK nucleoprotein)
- CALU (calumenin)
- TM4SF1 (transmembrane 4 L six family member 1)
- RPS27 (ribosomal protein S27)
- MT2A (metallothionein 2A)
- SLC5A3 (solute carrier family 5 member 3)
- POLR2A (RNA polymerase II subunit A)
- CANX (calnexin)
- EEF2 (eukaryotic translation elongation factor 2)
- CD63 (CD63 molecule)
- P4HA1 (prolyl 4-hydroxylase subunit alpha 1)
- TPI1 (triosephosphate isomerase 1)
- APBB2 (amyloid beta precursor protein binding family B member 2)
- ENO2 (enolase 2)
- PTGS2 (prostaglandin-endoperoxide synthase 2)
- MYOF (myoferlin)
- LOC102724023 (glutamine amidotransferase class 1 domain containing 3B)
- FTH1 (ferritin heavy chain 1)
- RPL28 (ribosomal protein L28)
- RPS5 (ribosomal protein S5)
- TRIO (trio Rho guanine nucleotide exchange factor)
- FOSL1 (FOS like 1, AP-1 transcription factor subunit)
- IGFBP3 (insulin like growth factor binding protein 3)
- CENPF (centromere protein F)
- RPS23 (ribosomal protein S23)
- RBPJ (recombination signal binding protein for immunoglobulin kappa J region)
- RPL34 (ribosomal protein L34)
- RPS8 (ribosomal protein S8)
- CCND1 (cyclin D1)
- RPL8 (ribosomal protein L8)
- CYBA (cytochrome b-245 alpha chain)
- RAI14 (retinoic acid induced 14)
- FTL (ferritin light chain)
- LY6E (lymphocyte antigen 6 family member E)
- FDPS (farnesyl diphosphate synthase)
- CALR (calreticulin)
- SFRP1 (secreted frizzled related protein 1)
- DDX24 (DEAD-box helicase 24)
- BASP1 (brain abundant membrane attached signal protein 1)
- ZMYND8 (zinc finger MYND-type containing 8)
- DDX5 (DEAD-box helicase 5)
- S100A9 (S100 calcium binding protein A9)
- CALM2 (calmodulin 2)
- RACK1 (receptor for activated C kinase 1)
